Organism: Homo sapiens
Source: Enrichr library LINCS L1000 Chem Pert
Set type: genes differentially expressed after treatment with a drug or compound
Resource: https://clue.io/

Up-regulated or higher (156):
ABHD4, ACKR3, ACTG2, ADCY9, ADRB2, ANK3, AOPEP, ASS1, ATF3, BLVRB, BST2, BTG1, C1RL, C1S, CAPN1, CARMIL1, CBLB, CCDC6, CD47, CDKN1C, CEACAM6, CELF2, CFB, CFD, CLDN7,
COL1A1, CTSD, CXCL5, CYB5R1, CYP4B1, DCN, DNAJB2, EFEMP1, EFNA1, EGFL6, ELF1, ELF3, EPS8L2, F13A1, FAM13A, FBLN1, FECH, FILIP1L, FOLR1, FXYD3, GAA, GATA3, GJA1, GLUL, GPX2,
GSN, GSTM3, H2AC6, H2BC12, H2BC5, HBB, HCAR3, HPGD, HSPB8, IFI27, IFI6, IFITM1, IGFBP3, IL1B, ISG15, KIF2C, KLF4, KRT19, KRT4, KRT8, LCN2, LDLR, LIMK2, LOX, LTBP3,
LXN, MAF, METRN, MINDY1, MME, MSRB2, MUC1, MVP, MXRA5, MYL9, MYO5C, NCF2, NEBL, NOL3, NUPR1, OPTN, ORAI3, OSR2, PAPSS2, PBXIP1, PDCD4, PDLIM1, PIK3C2B, PLAAT4, PLPP2,
PLXNB2, PNRC1, PPL, PRR15L, PRSS8, PYCARD, RAB25, RAB9A, RABGAP1L, RARRES1, RARRES2, RASSF2, RGS2, S100A10, S100A4, S100A8, S100A9, SCARB1, SCGB1A1, SCNN1A, SCPEP1, SELENBP1, SERPINF1, SH3YL1, SLC1A1,
SLC67A1, SLC6A8, SLC7A7, SLPI, SOD2, SPINT1, SPINT2, STOM, STS, SULF1, SULT1A1, SYBU, SYNE2, TCEAL4, TM7SF2, TNFSF10, TNNC1, TNS3, TPD52L1, TPM1, TPM2, TRIM16, TRIM22, TRIM29, TSC22D3,
TTC39A, UBXN4, VAMP8, VPS51, WFDC2, YPEL5

Down-regulated or lower (199):
A2M, ANO1, ANP32E, APOBEC3B, AREG, ASF1B, ASPM, ATAD2, AURKA, AURKB, BCHE, BIRC5, BRCA1, BUB1, BZW1, CCN1, CCNA2, CCNB2, CCND1, CCNE2, CCNF, CDC20, CDC25A, CDC45, CDC6,
CDCA3, CDK1, CDKN3, CENPA, CENPE, CENPN, CENPU, CEP55, CHEK2, CKS1B, CKS2, CSE1L, CTNNAL1, CXCL14, DBF4, DCK, DDX39A, DEPDC1, DHFR, DKK1, DLGAP5, DNAJC9, DONSON, DSCC1, DTL,
DUSP4, DUSP6, ECT2, EGR1, EGR2, EIF4EBP1, ENC1, EPB41L2, ESPL1, ETV1, ETV4, ETV5, EXO1, EXOSC9, EZH2, FANCG, FANCI, FBXO5, FEN1, FKBP11, FOSL1, FOXM1, GAL, GALNT6, GGH,
GINS1, GINS2, GTSE1, H2AZ1, H4C3, HBEGF, HELLS, HJURP, HMGA1, HMGA2, HMGB2, IER3, IGHA1, IL13RA2, KIF11, KIF14, KIF15, KIF18B, KIF20A, KIF23, KIF4A, LBR, LIG1, LMNB1, LMO3,
LSM6, MAD2L1, MAFF, MAGEB2, MCM10, MCM2, MCM3, MCM4, MCM5, MCM6, MCM7, MELK, MIS18A, MKI67, MSH6, MYBL1, MYBL2, NAV3, NCAPG, NCAPG2, NCAPH, NDC80, NEIL3, NEK2, NEMP1,
NETO2, NPM3, NT5E, NUSAP1, ODC1, ORC6, PARP2, PBK, PCLAF, PCNA, PCSK1, PHGDH, PHLDA1, PHLDA2, PLAT, PLK1, PRC1, PRIM1, PSMC3IP, PSRC1, PTPRN2, RACGAP1, RAD51AP1, RANBP1, RFC2,
RFC3, RFC4, RFC5, RGS5, RNASEH2A, RPA2, RRM1, RRM2, SACS, SERPINE2, SFRP1, SH2B3, SHCBP1, SLC20A1, SMC4, SNRPB, SPC25, SPDL1, SPRY1, SPRY2, SPRY4, SRSF7, STEAP1, STMN1, STX1A,
SUV39H1, TACC3, TEX30, TFAM, TIPIN, TM4SF1, TMEM158, TMEM97, TMPO, TNC, TOP2A, TPX2, TRIP13, TTK, TYMS, UAP1, UBE2C, UBE2S, UPP1, USP1, VRK1, YKT6, ZWILCH, ZWINT

Set: LJP005 MCF10A 24H-PD-184352-3.33
